Organism: Homo sapiens
Source: PTMsigDB
Category: PERT-P100-DIA

Proteins with sites that go up (4):
- NUP214 (nucleoporin 214): S1023 up
- JUND (JunD proto-oncogene, AP-1 transcription factor subunit): S100 up
- SRRT (serrate, RNA effector molecule): T544 up
- AHNAK (AHNAK nucleoprotein): S3426 up

Proteins with sites that go down (4):
- MAP4 (microtubule associated protein 4): S1073 down
- NCOR2 (nuclear receptor corepressor 2): S956 down
- ZC3HC1 (zinc finger C3HC-type containing 1): S321 down
- OCIAD1 (OCIA domain containing 1): S108 down

Signature: STAUROSPORINE
